Gene list: BRD-K30937833
Species: Homo sapiens
Database: Harmonizome dataset LINCS L1000 CMAP Chemical Perturbation Consensus Signatures
Set type: small molecule perturbation
Association: gene-small molecule associations by differential expression of gene following small molecule perturbation
Measurement: gene expression by L1000 assay

Increased expression (22):
- PIK3C3 (phosphatidylinositol 3-kinase catalytic subunit type 3)
- GOLGA8H (golgin A8 family member H)
- BLTP3B (bridge-like lipid transfer protein family member 3B)
- IL7 (interleukin 7)
- CRABP1 (cellular retinoic acid binding protein 1)
- C5orf22 (chromosome 5 open reading frame 22)
- ISOC1 (isochorismatase domain containing 1)
- MMUT (methylmalonyl-CoA mutase)
- THSD7A (thrombospondin type 1 domain containing 7A)
- LPAR6 (lysophosphatidic acid receptor 6)
- FMOD (fibromodulin)
- CANT1 (calcium activated nucleotidase 1)
- EIF4A2 (eukaryotic translation initiation factor 4A2)
- CA5B (carbonic anhydrase 5B)
- BDKRB1 (bradykinin receptor B1)
- MFSD1 (major facilitator superfamily domain containing 1)
- RALGAPA1 (Ral GTPase activating protein catalytic subunit alpha 1)
- VPS4B (vacuolar protein sorting 4 homolog B)
- MUC2 (mucin 2, oligomeric mucus/gel-forming)
- DENR (density regulated re-initiation and release factor)
- PTGFR (prostaglandin F receptor)
- CDK19 (cyclin dependent kinase 19)

Decreased expression (40):
SRC, TIMP1, RIPOR1, NKX2-1, CAVIN1, ITGB6, DCBLD2, SLC35E1, PORCN, SFTPD, ABI2, ELAVL1, RAB3B, F2R, HOPX, CHIT1, HEG1, C1orf116, CASQ1, NXN, CLIC3, RBMS2, MECP2, AMELY, SFTPC,
LGALS1, PXMP4, TRIM16, MCPH1, FBXL18, SORBS3, RDX, VIM, FOXRED2, PLA2G3, HSF2BP, SLC6A4, ITPR3, B4GALT1, DUOX1
